Organism: Rattus norvegicus
Source: Enrichr library DrugMatrix
Set type: genes differentially expressed in rat or human cells and tissues after a compound
Resource: https://ntp.niehs.nih.gov/drugmatrix/

Up-regulated or higher (296):
Abhd2, Acad8, Acadl, Acadm, Acox1, Acox2, Acsl1, Adi1, Adora1, Adra2b, Ahcy, Aif1, Ak2, Alad, Aldh3a2, Amacr, Ammecr1l, Apcs, Apoa2, Apoc1, Apoe, Arap1, Arl1, As3mt, Aspg,
Tat, Atp5mc2, Atp5mf, Atp6ap2, Atp6v1c1, Babam2, Bcap31, Bet1, Bola1, Bri3, C13h1orf115, C17h6orf62-ps1, C18h18orf32, C3, C4bpa, C9, Calm2, Canx, Ccdc126, Ccl6, Cd302, Cd63, Cdc50a, Cdh17, Cdo1,
Cebpd, Cept1, Cert1, Ces1c, Cggbp1, Churc1, Clk4, Cmbl, Cmc1, Cmpk1, Cnppd1, Commd6, Copb2, Cox7b, Cpq, Cpt1a, Ctsl, Cxcl1, Cxcl11, Cyp2c11, Cyp3a18, Dapk1, Degs1, Depp1, Dnajc15,
Uox, Dpyd, Dpys, Dram2, Eci3, Eif3h, Eif5, Enc1, Enpep, Enpp1, Enpp2, Erlin1, F5, Fads1, Fam76a, Fbp1, Fbxw5, Fcna, Fgb, Fgf9, Fndc3a, Gadd45a, Gjb1, Glod5, Gpat4,
Gsap, Gstp1, Gys2, H1f0, Hacl1, Hao2, Hdip1, Hmga2, Hmox1, Hp, Hsd17b2, Hsd17b6, HSD3B, Hsd3b7, Hspa8, Htra1, Ifrd1, Inhbe, Isca2, Itih3, Ivns1abp, Jade1, Jam2, Jtb, Kansl2,
Kat2b, Kdelr1, Kdelr2, Klf9, Pnp, Klkb1, Krcc1, Lamp1, Ldha, Lmbrd1, Lrp3, Lurap1l, Lypla1, Macroh2a1, Maob, Map2k5, Marchf6, Mat1a, Mat2b, Mbl1, Mcee, Mfsd2a, Mgat4b, Mgst1, Minpp1,
Mlycd, Mpnd, Mrpl16, Mrpl18, Mrpl28, Msrb1, Mst1, Mtarc1, Mtarc2, Nae1, Ndufb8, Nedd4, Nedd8, Net1, Cbfb, Nherf1, Npc2, Nr1i2, Numb, Nupr1, Orm1, Pah, Papss2, Pbld1, Pccb,
Pck1, Pdia4, Pecr, Pfdn1, Pgam1, Phb2, Pigr, Pitpnb, Plpp3, Polr2g, Popdc2, Ppp1cb, Ppp1cc, Ppp1r3c, Ppp3ca, Psma5, Psmb10, Psmb7, Psme1, Psme4, Psmg1, Pxmp4, Rab17, Rack1, Rapsn,
Rbis, Rbm8a, Rbp1, Rcl1, Retreg1, RGD1309362, RGD1561181, RGD1564906, RGD1565889, Rheb, Rida, Rmnd5a, Rnf7, Rpl12, Rpl6, Rps19, Rps6, Rps7-ps20, Rps8, Rraga, S100a9, Sar1b, Sdf2l1, Sds, Selenop,
Selenow, Sephs2, Serp1, Serpina10, Serpina11, Serpina3n, Serping1, Shb, Slc22a7, Slc25a20, Slc25a3, Slc25a30, Slc26a8, Slc2a2, Slc38a2, Slc38a3, Slc39a8, Slco2b1, Smad5, Smco4, Smim7, Sod1, Sparcl1, Spcs3, Spp2,
Sptbn1, Srsf5, Stac3, Stat2, Stat3, Stmp1, Stt3b, Sult1a1, SULT1C1, Sult1e1, Sult2a1, Tacr1, Tbca, Tbce, Tcp1, Tgoln2, Timm10, Timm13, Timm8a1, Tle5, Tmed7, Tmed9, Tmem14c, Tmem256, Tmem50a,
Tmt1a, Tram1, Tspan12, Tyrobp, Ube2b, Ube2l6, Ugdh, Ugp2, Ugt2b15, Unc50, Uqcrh, Urah, Use1, Uso1, Usp18, Vdac2, Vps29, Xylb, Zfp189, Zfp260, Zfp354a

Down-regulated or lower (304):
A2m, Abat, Abcb11, Abcc6, Abcf2, Acaa1b, Acadvl, Acat1, Acly, Acp2, Acsl4, Acss2, Acta2, Adh1c, Adh4, Agt, Agxt2, Aifm1, Ak3, Akap4, Akr1a1, Akr1d1, Alb, Aldh6a1, Amfr,
Anapc5, Ang, Anp32a, Aox1, Apoa1, Apoa5, Arg1, Arhgef19, Asgr1, Asic3, Atp5f1a, Atp5f1c, Atp5f1d, Atp5mc1, Atp6v1f, Avpr1a, Azgp1, Baat, Bach1, Bckdhb, Bmp1, Bsg, C1qb, C1s, C4bpb,
C5h1orf174, Ca3, Calm3, Cavin3, Cbs, Ccdc47, Cd14, Cd74, Cebpa, Cela1, CES5, Cisd1, Clpx, Col6a1, Comt, Cox5a, Cpb2, Crot, Csad, Cth, Ctsh, Cxcl12, Cxxc5, Cyb5a, Cycs,
Cyp2a2, Cyp2c22, Cyp2c6, Cyp2e1, Cyp3a23-3a1, Cyp51, Cyp7a1, Ddc, Decr1, Dgat2, Dnaja2, Dnpep, Dus1l, Ebpl, Echdc1, Echs1, Eef1b2, Eef2, Ehhadh, Ei24, Emc3, Enpp3, Ephx1, Esd, Etf1,
Etfb, Ethe1, Fabp1, Fabp7, Fads2, Fah, Fam162a, Farsb, Fasn, Fbxo9, Fcgrt, Fdft1, Fetub, Fmo1, Fth1, Furin, G0s2, G6pc1, Gamt, Gbe1, Gc, Gcgr, Gch1, Gckr, Gdi2,
Gls2, Glyatl2, Gnmt, Gphra, Grhpr, Gspt1, Gsr, Gsta2, Gstm1, Gsta3, Guk1, Haao, Hadh, Hmgcs1, Hmgn1, Hnrnpk, Hpn, Hrg, Hspa5, Icam1, Id3, Idi1, Itih4, Kank1, Katnbl1, Kcna2,
Khk, Kti12, Lamp2, Lcat, Ldhal1, Lgals8, Lhfpl3, Lhpp, LOC120101643, LOC498277, LOC685548, Lrpprc, Macrod1, Mgat2, Mif, Mrfap1, Mrpl27, Mrpl32, Mrps35, Mrps5, Msmo1, Mtch2, Mvd, Mvk, Mxd4,
Ndufa10l1, Ndufb10, Ndufb7, Ndufs2, Ndufs7, Ndufv2, Ninj1, Nipsnap3a, Nit1, Nme2, Nr1h3, Nr1h4, Nrep, Nsdhl, Nt5e, Nudt4, Osgin1, P4hb, Pabir1, Pacc1, Park7, Parp16, Pcbp1, Pdia3, Pebp1,
Pemt, Perp, Pfkfb1, Pgap6, Pgk1, Pkdcc, Plau, Plbd1, Plbd2, Pmm2, Pon1, Ppdpf, Ppp4r3a, Proc, Prodh2, Prph, Psma1, Psmb4, Psmb9, Psmc2, Psmd11, Psmd6, Psme2, Pth2r, Pts,
Puf60, Pxmp2, Rab29, Rai14, Rarres2, Rbbp6, Rbbp7, Rdh16, Rdh7, Reep6, Retsat, RGD1565157, Rnase4, Rpl10, Rpl18, Rpl23, Rpl39, Rps11, Rps17, Rps20, Rpsa, Rrbp1, Rrp7a, RT1-Da, Sars1,
Sc5d, Sdf4, Sephs1, Serpina3c, Serpind1, Sert1, Shmt2, Sigmar1, Slc10a1, Slc22a1, Slc27a2, Slc5a7, Slc66a2, Slpi, Snrpb, Snw1, Sod2, Sparc, Srd5a1, Ssr2, Stap2, Stard10, Stbd1, Stmn1, Swi5,
Tfrc, Tm9sf1, Tmbim6, Tmem147, Tmem183a, Tmem205, Tmem53, Tprg1l, Tpsb2, Tpt1, Trappc1, Trpc4ap, Tsc22d1, Tsku, Tst, Tubb4b, Txnip, Ubqln1, UGT1A6, Vegfa, Vkorc1, Vps51, Vtn, Wbp1l, Wbp2,
Wdr83os, Wfdc2, Zfp36l1

Gene list: Mefenamic Acid-93 mg/kg in Corn Oil-Rat-Liver-0.25d
